Gene list: BRD-K13662825_dinaciclib_A375_24_h_0.04_um
Species: Homo sapiens
Database: Harmonizome dataset LINCS L1000 CMAP Signatures of Differentially Expressed Genes for Small Molecules
Set type: small molecule perturbation
Association: gene-small molecule associations by differential expression of gene following small molecule perturbation
Measurement: gene expression by L1000 assay

Increased expression (189):
G0S2, GPX1, CLEC11A, PRAME, TMEM259, SLPI, ASMTL, TSPAN7, ID4, FMO2, DNPH1, TYROBP, PLPPR4, RRP12, TKTL1, PCOLCE2, FOS, BBLN, HP, IER3, WLS, HSD11B1, KRT19, JUNB, HSPA1A,
CSPG5, EDNRA, ADH5, COL1A1, MMP11, TMEM158, OLFM4, FGG, PTGS1, CLU, PRR7, MN1, PTN, CES1, INHBA, ALDH5A1, NHERF1, TFPI2, TSPAN5, BHLHE40, LYN, EGR1, STC1, NID2, RGS2,
ATP2B1, 1060P11.3, CPM, NCAM1, ATF3, FOXF1, AAMDC, IFIT2, RBP1, MEIS1, KCNJ2, ADH1B, ELN, SFTPB, JUN, GPM6A, EIF5A, ITM2A, MAPKAPK3, GADD45A, EGFL6, WSB1, NR4A1, RGS5, TF,
FBLN1, GALNT12, SPARCL1, DBN1, COL1A2, CDH11, CPE, ZNF331, ANXA6, CFD, TCF21, IL1R1, NUPR1, EXPH5, CILP, GADD45B, LRRC17, HBB, DUSP1, TMSB15A, SULF1, NR4A2, MCL1, GUSBP3, EMP1,
CCL8, SERPINA1, FGL2, CFH, COG5, IFITM1, RASGRP1, KLF2, CIB1, CCND2, COL5A2, HSPA6, CFLAR, SFN, PTPRD, NTS, CCL4, ABHD14A, GLUL, MAOA, GM2A, ROBO1, TRBC1, TPBG, ETS1,
RGS4, ORM1, GSTA4, SORD, GPRASP1, SERPING1, ADD3, MFAP4, LEF1, SCGB1A1, P4HTM, COL4A5, ZSCAN18, SERPINA3, DUSP6, GUK1, COL11A1, MDM2, WFDC2, BEX1, TCF4, PRKAR2B, BAG2, TTC3, CYBA,
NGRN, IL7R, MSRA, REG1A, LCN2, IFITM2, BTG2, PEG3, ZNF264, ASPN, PLPBP, SHC1, VTCN1, MYC, CKB, CD52, HIP1, SCG2, EGR3, SFTPA2, CCN1, FGFR3, SLC34A2, AOC3, RHOBTB3,
SELENOP, CHAC1, MXRA5, MBP, TBC1D9B, ADCY1, SFTPC, MOXD1, CLEC7A, CREM, ESR1, SUSD4, FOSB, LTBP1

Decreased expression (104):
- ACSL3 (acyl-CoA synthetase long chain family member 3)
- AKAP1 (A-kinase anchoring protein 1)
- ARL6IP1 (ARL6 interacting reticulophagy regulator 1)
- ATMIN (ATM interactor)
- ATP1B1 (ATPase Na+/K+ transporting subunit beta 1)
- C2CD5 (C2 calcium dependent domain containing 5)
- CALML5 (calmodulin like 5)
- CCNA2 (cyclin A2)
- CCNB2 (cyclin B2)
- CD164 (CD164 molecule)
- CDC20 (cell division cycle 20)
- CDC25B (cell division cycle 25B)
- CEACAM1 (CEA cell adhesion molecule 1)
- CEACAM5 (CEA cell adhesion molecule 5)
- CHERP (calcium homeostasis endoplasmic reticulum protein)
- CLTA (clathrin light chain A)
- CLTC (clathrin heavy chain)
- CTBP2 (C-terminal binding protein 2)
- CTSH (cathepsin H)
- CXCL14 (C-X-C motif chemokine ligand 14)
- DAB2 (DAB adaptor protein 2)
- DHX15 (DEAH-box helicase 15)
- DNAJB6 (DnaJ heat shock protein family (Hsp40) member B6)
- FASTKD5 (FASTK mitochondrial RNA regulator 5)
- FOSL1 (FOS like 1, AP-1 transcription factor subunit)
- FOXJ3 (forkhead box J3)
- FSCN1 (fascin actin-bundling protein 1)
- HPGD (15-hydroxyprostaglandin dehydrogenase)
- HSPA14 (heat shock protein family A (Hsp70) member 14)
- HSPA8 (heat shock protein family A (Hsp70) member 8)
- IDI1 (isopentenyl-diphosphate delta isomerase 1)
- IRS2 (insulin receptor substrate 2)
- JCHAIN (joining chain of multimeric IgA and IgM)
- JMJD6 (jumonji domain containing 6, arginine demethylase and lysine hydroxylase)
- KCNN4 (potassium calcium-activated channel subfamily N member 4)
- KLK5 (kallikrein related peptidase 5)
- KPNA2 (karyopherin subunit alpha 2)
- KPNB1 (karyopherin subunit beta 1)
- KRT14 (keratin 14)
- KRT17 (keratin 17)
- KRT7 (keratin 7)
- MAPKAPK2 (MAPK activated protein kinase 2)
- MARCKSL1 (MARCKS like 1)
- MELK (maternal embryonic leucine zipper kinase)
- MICU2 (mitochondrial calcium uptake 2)
- MYBPC1 (myosin binding protein C1)
- NDUFS2 (NADH:ubiquinone oxidoreductase core subunit S2)
- NNMT (nicotinamide N-methyltransferase)
- NOP56 (NOP56 ribonucleoprotein)
- NRN1 (neuritin 1)
- NUP62 (nucleoporin 62)
- PACSIN3 (protein kinase C and casein kinase substrate in neurons 3)
- PARP2 (poly(ADP-ribose) polymerase 2)
- PCNA (proliferating cell nuclear antigen)
- PFKP (phosphofructokinase, platelet)
- PKM (pyruvate kinase M1/2)
- PLIN2 (perilipin 2)
- PLK1 (polo like kinase 1)
- PNP (purine nucleoside phosphorylase)
- POLG2 (DNA polymerase gamma 2, accessory subunit)
- PRPF4 (pre-mRNA splicing tri-snRNP complex factor PRPF4)
- PRUNE2 (prune homolog 2 with BCH domain)
- PTGDS (prostaglandin D2 synthase)
- PUF60 (poly(U) binding splicing factor 60)
- PUM1 (pumilio RNA binding family member 1)
- RAE1 (ribonucleic acid export 1)
- RAP2A (RAP2A, member of RAS oncogene family)
- RBPJ (recombination signal binding protein for immunoglobulin kappa J region)
- RNPS1 (RNA binding protein with serine rich domain 1)
- S100P (S100 calcium binding protein P)
- SERPINB5 (serpin family B member 5)
- SHB (SH2 domain containing adaptor protein B)
- SLC16A3 (solute carrier family 16 member 3)
- SLC38A2 (solute carrier family 38 member 2)
- SLC5A3 (solute carrier family 5 member 3)
- SNRPB (small nuclear ribonucleoprotein polypeptides B and B1)
- SNRPB2 (small nuclear ribonucleoprotein polypeptide B2)
- SOX9 (SRY-box transcription factor 9)
- SRSF2 (serine and arginine rich splicing factor 2)
- ST3GAL6 (ST3 beta-galactoside alpha-2,3-sialyltransferase 6)
- STOML2 (stomatin like 2)
- SUV39H1 (SUV39H1 histone lysine methyltransferase)
- SYNCRIP (synaptotagmin binding cytoplasmic RNA interacting protein)
- TBC1D4 (TBC1 domain family member 4)
- TBL1XR1 (TBL1X/Y related 1)
- TCN1 (transcobalamin 1)
- TFAP2B (transcription factor AP-2 beta)
- TGFBR2 (transforming growth factor beta receptor 2)
- TIMM9 (translocase of inner mitochondrial membrane 9)
- TM9SF3 (transmembrane 9 superfamily member 3)
- TNPO1 (transportin 1)
- TOP2A (DNA topoisomerase II alpha)
- TUBB3 (tubulin beta 3 class III)
- TXLNA (taxilin alpha)
- UBE2C (ubiquitin conjugating enzyme E2 C)
- VCAM1 (vascular cell adhesion molecule 1)
- VCP (valosin containing protein)
- VDAC1 (voltage dependent anion channel 1)
- VGLL4 (vestigial like family member 4)
- YTHDF1 (YTH N6-methyladenosine RNA binding protein F1)
- ZBED5 (zinc finger BED-type containing 5)
- ZDHHC6 (zDHHC palmitoyltransferase 6)
- ZDHHC7 (zDHHC palmitoyltransferase 7)
- ZMYM2 (zinc finger MYM-type containing 2)
